Gene list: PRKCB knockdown 96h PC3
Species: Homo sapiens
Database: Enrichr library L1000 Kinase and GPCR Perturbations
Set type: genes differentially expressed after knockdown, knockout, mutation or overexpression of the named gene
Resource: https://clue.io/

Up-regulated or higher (300):
WNT6, IL5RA, RHEB, TFIP11, BMP10, ZSCAN5A, GDF11, PIN4, LILRA5, PDX1, TMEM156, KPNA2, ALX4, MVP, RPL27A, MED28, WHR1, LOC729164, PSAP, SAP30L, RPS23, ONECUT1, SPINT1, TPSG1, OAS1,
SMG7-AS1, ALDOC, CASP2, MSC, GNL2, PTPRA, LRRC36, EMX1, CPA4, GJB4, NTN1, KNOP1, RPL17, PDE1C, MGC2889, RABEP2, RAD21L1, TRPM8, EPHA1, RRN3P1, RFX1, CAMK1G, HYAL1, PRKN, CDC14A,
DLX4, LRRC3, EEF1A1, ABCF1, TXN2, SLC25A42, CEACAM1, ARID4B, SP3P, NDRG3, NFATC4, EDA, WDR45B, CHD4, C12orf43, ERBB3, TBX2, ARID5B, AAK1, FASTK, PTPN6, DMWD, PGS1, TCF25, ZNF362,
INPPL1, TNPO3, FAM120C, DDIT4, KCNB2, SSTR3, DCAF13, EEF1G, ACTR2, MYH14, COQ8A, TK2, ZXDC, RPS18, RPL27, IP6K2, GRTP1, GRIP1, NOX5, ULBP1, PLAG1, PRP4K, SLC22A13, CDON, OR7E19P,
TBC1D2B, SCIN, PLSCR2, SRPK3, TMEM258, IRF2BP1, GSPT1, LOC100131825, KDM5A, TPT1, HOXA2, DBT, MIR622, BOK, KCNAB3, MC3R, QTGAL, TRIM52, GRM5, ANGPT4, PPP1R12A, CCDC57, ABCC5, MC5R, CACFD1,
FUT3, FDFT1, DDR1-DT, SARDH, KCNMB3, MLXIP, CACNA1E, ARHGEF10, MFN1, CHRND, ALDH6A1, RPL13, NSD1, EPN2, ZNF446, PDCD6, RPS24, CAT, MIP, MTRF1L, VPS13D, MAGEF1, RAD52, RGR, MOS,
CYBC1, LINC00312, GJA9, NDST1, BNIP2, RABGAP1, CCDC40, TRIM62, RPS10, BTNL2, ANXA11, HTR4, WDR48, NPHP1, TMBIM6, WDR59, ZNF440, MSRB1, TMC7, H2BC7, SQSTM1, PLAAT2, ARHGEF15, TBX10, PPY2P,
MUSK, TNFRSF10B, RPL6, MRPS31, SP110, SYNGR3, KLHL1, ZNF223, MORF4L1, LGALS9, ABHD8, HTR7P1, LOC145678, RAX, TMEM80, KEAP1, CAMKV, DALRD3, GJA8, NUMA1, PPARD, RPL18, ADAM22, AIRE, B3GALT4,
MYBBP1A, MCAT, PRX, BLCAP, HTR1D, CCDC30, REST, ZBP1, H4C7, TIMP2, RPL3, MAGIX, ACOX3, VENTXP1, ADAM11, ZFP64, GPER1, WNT1, OGFR, PLLP, POLR3B, CNOT6, P2RX2, SYF2, PPARA,
ETV3, RREB1, TRIM27, SLC6A7, COL19A1, ZNF155, MCF2L, LGALS8, GTF2E2, ZC3H7B, GPNMB, NOCT, MCHR1, GSTCD, TCP10L3, LRIT1, SYNGR1, ZNF778, ALAS1, TSSK1B, PDCL, MAGEC3, RBP3, OPRK1, MS4A3,
ZNF518A, JPH2, PGM1, RPL7A, FRY, HRH4, LOC647070, DYRK1B, LY6G6E, CYP39A1, RPS4X, FAM182B, ST6GALNAC2, FOXJ2, SPTBN5, MTF2, NR5A1, NPIPB3, TWF2, SBNO1, CA5B, ZNF84, CNGB1, MOCS1, CD101,
EPB41L4A-DT, TLR4, GNPDA1, CCDC51, HCRTR1, TP53AIP1, EAPP, TMEM165, PTK2B, PLD1, CNNM2, MRPL41, NCOA3, KCNC1, DLEC1, CHRNA4, PRO2964, PPIL2, ZC3H15, INHA, RBM4, RENBP, STAM2, COQ8B, ADAMTSL2

Down-regulated or lower (300):
NAGLU, PSMC3IP, CDCA3, ANXA2P1, SUV39H1, PLOD3, SERPINI2, CDCA8, TROAP, CFAP74, ELAC2, SCLY, HPRT1, SEPHS1, NEK3, EIF5, TEDC2, YJU2, DNMT1, POLR2I, PBOV1, ZIC4, ANKH, EZH2, VPS45,
USP8, MBOAT7, INSRR, ASF1B, RPSA, MECR, FANCA, TBXA2R, PSME4, MTPAP, DONSON, PRDX6, RAD51B, EXO1, BCAS4, QPCTL, DNAJC24, SKIC3, PLK4, KIAA0319, FST, KLHL22, FYCO1, YIF1B, CHAF1A,
RANBP1, FNBP1L, C2orf72, SLC12A4, CCNB1, NCAPG, SMO, THOP1, GYPE, NUDCD3, FHL2, POLR2J2, KCNC4, BLVRA, GINS2, XPO4, GPR85, PCSK6, LYZL6, CTRL, KIF20B, CACNA2D1, UBIAD1, PAX2, NOL6,
DNAJC9, EMC6, NT5DC2, HPS1, OR7C2, NR2E3, CCL8, CCNA2, SMC4, MCM2, RPS7, SACM1L, PCIF1, SLC35A3, BTC, MYBL2, RAD51, RPS6KA6, MRPS14, GSG1, ANKMY1, CCDC86, MAPK4, TTK, KRIT1,
WNT8B, MDFI, MMP14, ERCC6L, RND1, FZR1, MAST2, TSPAN4, CENPI, VPS33A, RPAIN, AMDHD2, ITGAE, ICMT, ATP6V0A2, ZFTRAF1, P2RY1, SEM1, PRR3, TUBB7P, ICAM1, CACNA1G, SNW1, STUB1, RPS27A,
MAN1A2, SLC35B1, OR10C1, SGCD, CRX, CBLN1, KLK15, ATP6V1D, ATP1B4, CENPF, DMC1, DVL3, PSMD2, DYNC1LI1, GALNT8, CENPN, PRDM5, PRR16, HMGN5, CT62, EPB41L4B, KIF18B, FAM66D, PKP1, AURKA,
GPR135, ZBTB14, RPS27, KCNH6, RECQL, TMPRSS5, PARP1, DCAF17, RPN1, RRP8, E2F1, CCDC144A, GNGT1, HJURP, PDE6C, ZNF280B, FOXM1, CIITA, CEP57, BIRC5, PNO1, OTUD7B, OR2J2, TAF5, TAS2R13,
SIVA1, IGFBP4, IFNA10, TNKS2, MAP2K7, CENPM, OR7E24, LMF2, TRMT5, MTERF4, TOP3A, CCNF, DTYMK, PRKCB, ADH5, ASF1A, MT2A, MLH1, MAPK13, RNASEH2B, CRYZL1, SLC18A1, ZNF507, ENOPH1, SLC30A5,
PUF60, RAB4A, SPTBN4, LGALS3BP, HNRNPA3P1, CHRNA10, TIMELESS, DOP1A, ORMDL2, PPP1R3A, RFC1, MCMBP, NIT1, BPESC1, FOLR2, DNAJC1, RPL21, NOP56, GRM1, TIMM10, EXOG, PIAS2, SOX30, ELAC1, WDR76,
KLF12, ARPP19, BCL7B, UMPS, UBE2C, CDC6, CHODL, ST8SIA3, TRAM2, NDUFAF5, IHH, PPP2R5A, ARMC8, ERCC1, PLCH1, BTBD1, LOC100127886, HAUS5, DDB2, NEMP1, FUT5, ALKBH4, PCBD1, PRIM1, ANKLE2,
BAD, NCLN, TMCO1, CDC25C, NME3, CDC45, CDK1, GPR45, DENND2A, RRP9, SULT1C2, SKA1, KRT84, TRMT61B, TRO, CNOT9, MCM3, POLR1G, ARHGAP11A, TAF6L, ASIC2, PARD6B, PPM1G, PRKCI, PIN1,
FCRL2, ZNF415, STX2, NRF1, CACNG5, KMT5A, STAT5B, VRK1, H4C6, FBXL8, LRP10, MRPS16, CRADD, RRP15, MAGEB3, DKKL1, CDK16, DTL, RER1, TRPC1, FFAR3, RUFY3, MCM3AP, NUP85, JPT2
